Gene set: Ago2 Sufficent Pancreatic Lsl GSE147781 1
Species: Mus musculus
Database: Enrichr library RNAseq Automatic GEO Signatures Mouse
Study: GSE147781
Set type: genes differentially expressed between conditions of a GEO RNA-seq study

Up-regulated or higher (250):
Rgcc Apcdd1 Scara5 Slc2a4 Klb Cav1 Tdrp Pank3 Pfkfb3 Apoc3 Slc5a6 Ppp1r1a Acadm Stat5a Abcd2 Slc36a2 Sgcd Dhdh Crat Cnn1 Fabp4 Mfng Gpat3 Jazf1 Nnmt
Cat Adipor2 Prkce Adig Echdc1 Acly Dpyd Ly6c1 Synpo2 Aox1 Sult1a1 Hspb8 Ppp2r5a Arxes1 Lims2 Acsf2 Sstr4 Dhrs7 Fxyd1 Slc25a22 Dtnbp1 Aoc3 Acaca Zcchc24 Irag1
Atp1a2 Limch1 Fasn Rbpms2 Tgfbr3 Ddhd2 Akt2 Fam13a Cd36 Adcy5 Susd5 Idh3a Sspn Tmem43 Hibch Tshr Epas1 Arxes2 Hcar2 Dgat1 Gstz1 Gpam Oplah Bnip3 Trarg1
Cdh19 Cavin2 Syne1 Acsl1 Nkain4 Pfkfb1 Adamtsl3 Aqp7 Slc7a10 Gja1 Ankef1 Pex13 Rbp4 Slc1a5 Slc25a23 Pex16 Plin4 Cdo1 Ttc28 Vwf Gm28438 Slc24a3 Miga2 Hoxc5 Vit
Hspd1-ps4 Dgat2 Ugt3a2 Slc22a4 Nrg4 Sik2 Fsd2 Adhfe1 Gucy1a1 Dlc1 Trf Cadm3 Adrb3 Cdkn2c Acadsb Lipe Fgfrl1 Ccdc3 Slc1a3 G6pdx Fitm2 Pmp22 Cfd Lpl Atp1b2
Dmrt2 Slc27a1 Gulp1 Hcar1 Lpin1 Art3 Arl4a Acvr1c Pnpla3 Fgf1 Ca3 Mrap Myh11 Enpep Lgals1 Vegfb Pde3b Adgrf5 Gyg1 Uck1 Ghr Adipoq Parp3 Pygl B3galt2
Maoa Ormdl3 Tmod2 Ar Scd1 Amy1 Cebpa Cytl1 Amigo2 Dmpk Thrsp Csad Podxl Cidec Maob Tmem255a Cldn15 Orm1 Retn Ptger3 A530016L24Rik Ptprm Cped1 Cox8b Negr1
Fcor Cnst Palm Rab6b Mlxipl Ppp2r1b Proca1 Npr3 Med12l Plscr4 Abhd15 Angptl2 Ptprb Npr1 Ntrk2 Ca1 Plcb4 Pakap Sorbs1 Acot3 Abcb1b Unc5a Acss3 Mpc2 Pck1
Oxtr Kcna1 Zfp185 Plin1 Npr2 Rims4 Gpd1 Agpat2 Tmem120b Nat8l Prkd1 Sgcg Lrp3 Xdh Rasd1 Pth1r Tmem120a Tmem179 Arhgap29 Lmod1 Gbe1 Flnc Comt Ccdc80 Fmo1
Ak2 Pcolce2 Ca5b Pdhb Aifm2 Rab34 Wnt2b Hsdl2 Grina Ifi27l2a Cyp2e1 Gys1 Hspa12a Wt1 Mpdz Acsm5 Irs3 Myl9 Htra1 Slc5a3 Rgs7 RP23-218K15.5 Pnpla2 Acacb Myl1

Down-regulated or lower (250):
Anks4b, 9130008F23Rik, Arl14, Slc26a9, Foxi1, Gpa33, Pkp3, Lgals4, Rbbp8nl, Shank2, Epcam, Cracdl, Naip6, Slc44a4, Naip3, F2rl1, Esrp2, B4galnt1, AI661453, Ehf, Tmem54, Tuba1c, Wwc1, Patj, Proser2,
Zfpm1, Vil1, Slc35c1, Lurap1l, Trim29, Abhd2, Muc1, Spp1, Creb3l3, Dcbld1, Shf, Pglyrp1, B3gnt3, Muc4, Styk1, Slc39a4, Bspry, AA986860, Wars1, Krt18, Akr1c12, Marveld2, Slc25a24, Slc12a2, Shisa2,
Cyp3a13, Ttc22, Galnt3, Ezr, Dsg2, Kif12, Irs4, Prr15l, Ceacam1, Tprn, Spint1, Ctse, Lmo7, Gm38317, Clu, Fut2, Zfp618, Cnnm4, Adamdec1, Anxa4, Cdc50b, Onecut2, Sdc1, Clic1, Itgb4,
Gfpt1, St14, Serpinb5, Tmprss4, Sowahb, Misp, Mtcl1, Elf3, Fblim1, Cd14, Cldn23, Pgap1, Pik3c2b, Nt5c3, Slc35d1, Tgif1, Lrrfip1, Asz1, Frrs1, Plekha6, Tmc4, Hnf4a, Fgfbp1, Slc13a2, Sgsm3,
Onecut3, Vdr, Tc2n, Pzp2, Adgrl3, Hdac1-ps, Erbb3, Il1rn, Tmprss2, Samd10, Olfml3, Gdpd1, Sidt1, Smim22, Prkab1, AIM1, 2810459M11Rik, Cdcp1, Frk, Padi1, Carmil1, Muc20, Fnbp1l, Cyp2d34, Gm5537,
Cdh1, Neurl3, Gch1, Gm28539, Plekhh1, Vmp1, Cd44, Liat1, Eps8l3, Syt8, Ifi30, Rdh10, Arhgef5, Itpr3, Celsr1, Cd24a, Gm4294, Mboat1, Krt23, Irf6, Gm44223, Kcnn4, Gclc, Ap1m2, Cadm1,
Marveld3, Krt20, Mapk13, Itpripl2, Sphk1, Pak4, Krt8, Cep170b, Sack1h, Atp10b, Coro2a, Inava, Epb41l4b, Tmem150b, Perp, Src, Otop3, Cysrt1, Cym, Tjp2, Anxa13, Chga, Rnf43, Rap1gap, Plpp2,
Igsf23, Akr1b7, Cldn2, Sytl5, Krt19, Capn5, Kdf1, 2610528J11Rik, Nck2, Epn3, Grhl2, Efhd2, Cftr, Nr1i2, B4galt6, C77370, Cxcl16, Crb3, Osbpl3, Gsr, 2200002D01Rik, Vasp, Atp1a1, Liph, Spint2,
Itga2, Tmprss3, Slco4a1, Lad1, Macc1, Unc5b, Cxcl14, Bdh1, Sh3yl1, Trp53i11, S100a6, Nhsl3, Cblc, Agr2, Fhdc1, Plch1, Sftpd, Erbb2, Slc2a1, Syt16, Sfrp1, Galnt4, Mroh3, Mal, Tmem171,
Lamb3, Coxfa4l3, Gsta4, Runx1, Mlph, Plekhs1, Arhgap27, Atp1b1, Phlda1, Serpinb1a, Chka, Gata5, Smim33, Krtcap3, Fam3d, Igsf9, Cdhr5, Rps6ka1, Entpd8, Cdhr2, Mgat4a, Ephb3, Flnb, Mgat3, Fermt1
